# Genes Up-Regulated In Genes Changed In Vehicle Treated Vs Untreated Friedreich Ataxia Patient Blood Cells GSE30933

Organism: Homo sapiens
Source: Enrichr library HDSigDB Human 2021
Set type: gene signatures collected for Huntington's disease research
Resource: https://www.hdinhd.org/

Genes (106):
ANKHD1, ANKHD1-EIF4EBP3, ANO10, AP5S1, APBA3, ARFGAP1, ARPC4, ASPSCR1, ATP13A1, B4GALT7, BAG6, BCAT2, BTN2A1, BTN2A2, BTN2A3P, C1QTNF6, CA11, CDK2AP2, CELF6, CES4A, COG4, COX15, DDX41, DENND3, DNAJB12,
DPM2, DPP7, EIF6, ELF4, ERCC2, EXOC3, FAM174C, FAM193B, FAM89B, FBXL6, FIG4, FLAD1, GALT, GBA2, GPR137, GRIPAP1, GTPBP2, HECTD3, HGH1, IDH3G, IMPDH1, LRRC28, LRSAM1, LTBP4, LZTR1,
MARCHF2, MBD6, MED25, MIIP, MVB12B, NUDT16, P3H1, PIEZO1, PLXNA3, PTCD1, PTRH1, RAB24, RCN3, RIPK3, RNF123, RPS19BP1, RRBP1, SCAMP2, SCO2, SELENOO, SERPINF2, SHFL, SHKBP1, SLC26A6, SLX1A,
SLX1B, SNAPC2, SNHG11, SNX6, SPINT2, SRPRA, SSH3, STK25, SULT1A1, SULT1A2, SULT1A3, SULT1A4, TAB1, TAGLN, TBC1D2B, TCEA2, TFPT, TMEM175, TMEM234, TMEM255B, TRIM26, TRIOBP, TUBG2, UBA7, UPF1,
VPS52, WHR1, ZBTB48, ZGPAT, ZNF213, ZNF446

Study: GSE30933
